CPC006 HA1E 24H-calcitriol-1.0
Homo sapiens, Enrichr library LINCS L1000 Chem Pert

Set type: genes differentially expressed after treatment with a drug or compound
Resource: https://clue.io/

Up-regulated or higher (31):
- CRYGC (crystallin gamma C)
- EPS15 (epidermal growth factor receptor pathway substrate 15)
- NFATC3 (nuclear factor of activated T cells 3)
- MAGI1 (membrane associated guanylate kinase, WW and PDZ domain containing 1)
- CEP76 (centrosomal protein 76)
- DUT (deoxyuridine triphosphatase)
- RASA1 (RAS p21 protein activator 1)
- NFIB (nuclear factor I B)
- CAPZA2 (capping actin protein of muscle Z-line subunit alpha 2)
- IDS (iduronate 2-sulfatase)
- PLCE1 (phospholipase C epsilon 1)
- ITSN1 (intersectin 1)
- IGHM (immunoglobulin heavy constant mu)
- PAX4 (paired box 4)
- CACNA1G (calcium voltage-gated channel subunit alpha1 G)
- NUDT7 (nudix hydrolase 7)
- IFT122 (intraflagellar transport 122)
- ABCA1 (ATP binding cassette subfamily A member 1)
- RBFOX1 (RNA binding fox-1 homolog 1)
- KAT8 (lysine acetyltransferase 8)
- ATG4A (autophagy related 4A cysteine peptidase)
- MPP3 (MAGUK p55 scaffold protein 3)
- DIPK2B (divergent protein kinase domain 2B)
- GMFB (glia maturation factor beta)
- LARP1 (La ribonucleoprotein 1, translational regulator)
- BRF2 (BRF2 general transcription factor IIIB subunit)
- CRYGB (crystallin gamma B)
- ITGB3 (integrin subunit beta 3)
- DECR2 (2,4-dienoyl-CoA reductase 2)
- ACSF2 (acyl-CoA synthetase family member 2)
- OASL (2'-5'-oligoadenylate synthetase like)

Down-regulated or lower (61):
- NFE2L2 (NFE2 like bZIP transcription factor 2)
- HHEX (hematopoietically expressed homeobox)
- C10orf95 (chromosome 10 open reading frame 95)
- DYNLL1 (dynein light chain LC8-type 1)
- ITGB5 (integrin subunit beta 5)
- ADAMTS9 (ADAM metallopeptidase with thrombospondin type 1 motif 9)
- AP1S1 (adaptor related protein complex 1 subunit sigma 1)
- CFLAR (CASP8 and FADD like apoptosis regulator)
- AKR1C1 (aldo-keto reductase family 1 member C1)
- GULP1 (GULP PTB domain containing engulfment adaptor 1)
- MAP2K2 (mitogen-activated protein kinase kinase 2)
- ITGA6 (integrin subunit alpha 6)
- LOX (lysyl oxidase)
- NRP2 (neuropilin 2)
- CDC5L (cell division cycle 5 like)
- SSBP2 (single stranded DNA binding protein 2)
- DUSP4 (dual specificity phosphatase 4)
- CCDC181 (coiled-coil domain containing 181)
- GATA3 (GATA binding protein 3)
- DHRS2 (dehydrogenase/reductase 2)
- XPNPEP2 (X-prolyl aminopeptidase 2)
- NCR3 (natural cytotoxicity triggering receptor 3)
- B9D2 (B9 domain containing 2)
- DLEC1 (DLEC1 cilia and flagella associated protein)
- IL22RA1 (interleukin 22 receptor subunit alpha 1)
- PSMC6 (proteasome 26S subunit, ATPase 6)
- AFF1 (ALF transcription elongation factor 1)
- CXCR3 (C-X-C motif chemokine receptor 3)
- CYSLTR2 (cysteinyl leukotriene receptor 2)
- DMP1 (dentin matrix acidic phosphoprotein 1)
- CELSR3 (cadherin EGF LAG seven-pass G-type receptor 3)
- CLCN7 (Cl-/H+ antiporter 7)
- GCG (glucagon)
- MBNL1 (muscleblind like splicing regulator 1)
- B4GALT1 (beta-1,4-galactosyltransferase 1)
- PIN1P1 (peptidylprolyl cis/trans isomerase, NIMA-interacting 1 pseudogene 1)
- DPYD (dihydropyrimidine dehydrogenase)
- MTMR7 (myotubularin related protein 7)
- GYG2 (glycogenin 2)
- RPP38 (ribonuclease P/MRP subunit p38)
- C6orf62 (chromosome 6 open reading frame 62)
- EHMT1 (euchromatic histone lysine methyltransferase 1)
- DICER1 (dicer 1, ribonuclease III)
- COL8A1 (collagen type VIII alpha 1 chain)
- AREG (amphiregulin)
- ITGB6 (integrin subunit beta 6)
- ATP8A1 (ATPase phospholipid transporting 8A1)
- PFKL (phosphofructokinase, liver type)
- ITGA5 (integrin subunit alpha 5)
- CUL5 (cullin 5)
- FYN (FYN proto-oncogene, Src family tyrosine kinase)
- SRCAP (Snf2 related CREBBP activator protein)
- CENPE (centromere protein E)
- KLHL9 (kelch like family member 9)
- BBIP1 (BBSome interacting protein 1)
- BEX4 (brain expressed X-linked 4)
- ZSCAN18 (zinc finger and SCAN domain containing 18)
- DTX3 (deltex E3 ubiquitin ligase 3)
- DRAP1 (DR1 associated protein 1)
- FAM234B (family with sequence similarity 234 member B)
- CDK10 (cyclin dependent kinase 10)
